Gene list: Cysteamine (hydrochloride)_AN3 CA
Species: Homo sapiens
Database: Harmonizome dataset Tahoe Therapeutics Tahoe 100M Perturbation Atlas
Description: Cysteamine (hydrochloride) perturbation in AN3 CA cell line (Tahoe Therapeutics)
Set type: drug perturbation
Association: gene-drug perturbation associations by differential expression of gene following drug perturbation
Measurement: gene expression by RNA-seq

Increased expression (100):
- MEST (mesoderm specific transcript)
- PDE4D (phosphodiesterase 4D)
- TSHZ2 (teashirt zinc finger homeobox 2)
- PDE10A (phosphodiesterase 10A)
- FNIP1 (folliculin interacting protein 1)
- THSD4 (thrombospondin type 1 domain containing 4)
- TEAD1 (TEA domain transcription factor 1)
- GSE1 (Gse1 coiled-coil protein)
- PCCA (propionyl-CoA carboxylase subunit alpha)
- SMYD3 (SET and MYND domain containing 3)
- IMMP2L (inner mitochondrial membrane peptidase subunit 2)
- PCM1 (pericentriolar material 1)
- BBX (BBX high mobility group box domain containing)
- VEGFA (vascular endothelial growth factor A)
- BTBD3 (BTB domain containing 3)
- KIF1B (kinesin family member 1B)
- CUX1 (cut like homeobox 1)
- ZBTB20 (zinc finger and BTB domain containing 20)
- HSP90AB1 (heat shock protein 90 alpha family class B member 1)
- FBXL7 (F-box and leucine rich repeat protein 7)
- BCAS3 (BCAS3 microtubule associated cell migration factor)
- PRELID2 (PRELI domain containing 2)
- SIK3 (SIK family kinase 3)
- EGFR (epidermal growth factor receptor)
- TNS3 (tensin 3)
- HMGA2 (high mobility group AT-hook 2)
- B3GALT1 (beta-1,3-galactosyltransferase 1)
- PTEN (phosphatase and tensin homolog)
- HNRNPA1 (heterogeneous nuclear ribonucleoprotein A1)
- SPIDR (scaffold protein involved in DNA repair)
- RANBP17 (RAN binding protein 17)
- VPS41 (VPS41 subunit of HOPS complex)
- ACTG1 (actin gamma 1)
- SMARCC1 (SWI/SNF related BAF chromatin remodeling complex subunit C1)
- FUT8 (fucosyltransferase 8)
- APLP2 (amyloid beta precursor like protein 2)
- PIK3R1 (phosphoinositide-3-kinase regulatory subunit 1)
- CLIP1 (CAP-Gly domain containing linker protein 1)
- ITGAV (integrin subunit alpha V)
- HDAC8 (histone deacetylase 8)
- WWOX (WW domain containing oxidoreductase)
- SEMA6A (semaphorin 6A)
- HELLS (helicase, lymphoid specific)
- SAMD4A (sterile alpha motif domain containing 4A)
- SCAF11 (SR-related CTD associated factor 11)
- DSCAM (DS cell adhesion molecule)
- LINGO2 (leucine rich repeat and Ig domain containing 2)
- ANKRD12 (ankyrin repeat domain 12)
- FER (FER tyrosine kinase)
- RPS2 (ribosomal protein S2)
- DLG1 (discs large MAGUK scaffold protein 1)
- NBEA (neurobeachin)
- MAP4K4 (mitogen-activated protein kinase kinase kinase kinase 4)
- PTBP2 (polypyrimidine tract binding protein 2)
- RERE (arginine-glutamic acid dipeptide repeats)
- PBX3 (PBX homeobox 3)
- HIPK2 (homeodomain interacting protein kinase 2)
- UST (uronyl 2-sulfotransferase)
- DOCK1 (dedicator of cytokinesis 1)
- RABGAP1L (RAB GTPase activating protein 1 like)
- ADGRA3 (adhesion G protein-coupled receptor A3)
- COL4A5 (collagen type IV alpha 5 chain)
- PRKDC (protein kinase, DNA-activated, catalytic subunit)
- TXNRD1 (thioredoxin reductase 1)
- AHCYL2 (adenosylhomocysteinase like 2)
- RPL37 (ribosomal protein L37)
- PHACTR4 (phosphatase and actin regulator 4)
- GANAB (glucosidase II alpha subunit)
- HSPA8 (heat shock protein family A (Hsp70) member 8)
- SMC1A (structural maintenance of chromosomes 1A)
- DIAPH3 (diaphanous related formin 3)
- DHRS3 (dehydrogenase/reductase 3)
- MSRB3 (methionine sulfoxide reductase B3)
- DOCK3 (dedicator of cytokinesis 3)
- PRRC2A (proline rich coiled-coil 2A)
- PDE8A (phosphodiesterase 8A)
- MMP16 (matrix metallopeptidase 16)
- ANKS1B (ankyrin repeat and sterile alpha motif domain containing 1B)
- RPL3 (ribosomal protein L3)
- YWHAQ (tyrosine 3-monooxygenase/tryptophan 5-monooxygenase activation protein theta)
- FRMD6 (FERM domain containing 6)
- TBC1D1 (TBC1 domain family member 1)
- SCGB1D1 (secretoglobin family 1D member 1)
- AKAP9 (A-kinase anchoring protein 9)
- ARID1B (AT-rich interaction domain 1B)
- UBE3A (ubiquitin protein ligase E3A)
- PPA2 (inorganic pyrophosphatase 2)
- SOBP (sine oculis binding protein homolog)
- POLA1 (DNA polymerase alpha 1, catalytic subunit)
- TTC17 (tetratricopeptide repeat domain 17)
- BRWD3 (bromodomain and WD repeat domain containing 3)
- INPP4B (inositol polyphosphate-4-phosphatase type II B)
- TRIM44 (TRIM family member 44)
- EIF4G2 (eukaryotic translation initiation factor 4 gamma 2)
- ARID2 (AT-rich interaction domain 2)
- FAF1 (Fas associated factor 1)
- HOXA3 (homeobox A3)
- ATXN2L (ataxin 2 like)
- MTREX (Mtr4 exosome RNA helicase)
- BBS9 (Bardet-Biedl syndrome 9)

Decreased expression (100):
- HSPA5 (heat shock protein family A (Hsp70) member 5)
- HSP90B1 (heat shock protein 90 beta family member 1)
- RBPJ (recombination signal binding protein for immunoglobulin kappa J region)
- PEG10 (paternally expressed 10)
- SOX4 (SRY-box transcription factor 4)
- FTL (ferritin light chain)
- TMSB10 (thymosin beta 10)
- HNRNPA2B1 (heterogeneous nuclear ribonucleoprotein A2/B1)
- PTMA (prothymosin alpha)
- PHF3 (PHD finger protein 3)
- MATR3 (matrin 3)
- CANX (calnexin)
- QKI (QKI, KH domain containing RNA binding)
- MKLN1 (muskelin 1)
- NAMPT (nicotinamide phosphoribosyltransferase)
- GAPDH (glyceraldehyde-3-phosphate dehydrogenase)
- WAC (WW domain containing adaptor with coiled-coil)
- NPM1 (nucleophosmin 1)
- MT2A (metallothionein 2A)
- USP9X (ubiquitin specific peptidase 9 X-linked)
- ZNF292 (zinc finger protein 292)
- TFRC (transferrin receptor)
- RAB7A (RAB7A, member RAS oncogene family)
- ANKHD1 (ankyrin repeat and KH domain containing 1)
- HBP1 (HMG-box transcription factor 1)
- ZFAND3 (zinc finger AN1-type containing 3)
- SMG1 (SMG1 nonsense mediated mRNA decay associated PI3K related kinase)
- GNAS (GNAS complex locus)
- RPL35A (ribosomal protein L35a)
- DYRK1A (dual specificity tyrosine phosphorylation regulated kinase 1A)
- YBX1 (Y-box binding protein 1)
- CDC73 (cell division cycle 73)
- ZNF207 (zinc finger protein 207)
- IGF2 (insulin like growth factor 2)
- RSRC2 (arginine and serine rich coiled-coil 2)
- TSC22D2 (TSC22 domain family member 2)
- SPAG9 (sperm associated antigen 9)
- RPS24 (ribosomal protein S24)
- TOP2B (DNA topoisomerase II beta)
- LOC102724023 (glutamine amidotransferase class 1 domain containing 3B)
- TPT1 (tumor protein, translationally-controlled 1)
- RPS25 (ribosomal protein S25)
- CTNNB1 (catenin beta 1)
- MTDH (metadherin)
- PGK1 (phosphoglycerate kinase 1)
- HSPD1 (heat shock protein family D (Hsp60) member 1)
- RPLP1 (ribosomal protein lateral stalk subunit P1)
- HNRNPU (heterogeneous nuclear ribonucleoprotein U)
- KDM3A (lysine demethylase 3A)
- CADM2 (cell adhesion molecule 2)
- NDRG1 (N-myc downstream regulated 1)
- IFRD1 (interferon related developmental regulator 1)
- PDPK1 (3-phosphoinositide dependent protein kinase 1)
- RSL1D1 (ribosomal L1 domain containing 1)
- FCHSD2 (FCH and double SH3 domains 2)
- KAT6A (lysine acetyltransferase 6A)
- P4HA1 (prolyl 4-hydroxylase subunit alpha 1)
- CALM2 (calmodulin 2)
- RPL5 (ribosomal protein L5)
- RPL19 (ribosomal protein L19)
- YES1 (YES proto-oncogene 1, Src family tyrosine kinase)
- PSMD1 (proteasome 26S subunit, non-ATPase 1)
- NAP1L1 (nucleosome assembly protein 1 like 1)
- UBE2D3 (ubiquitin conjugating enzyme E2 D3)
- GOLGA4 (golgin A4)
- KPNA3 (karyopherin subunit alpha 3)
- IARS1 (isoleucyl-tRNA synthetase 1)
- FXR1 (FMR1 autosomal homolog 1)
- CAMK2D (calcium/calmodulin dependent protein kinase II delta)
- NOP58 (NOP58 ribonucleoprotein)
- YWHAZ (tyrosine 3-monooxygenase/tryptophan 5-monooxygenase activation protein zeta)
- MAP4 (microtubule associated protein 4)
- GPBP1 (GC-rich promoter binding protein 1)
- SMC3 (structural maintenance of chromosomes 3)
- MAP4K5 (mitogen-activated protein kinase kinase kinase kinase 5)
- CRIM1 (cysteine rich transmembrane BMP regulator 1)
- NUCKS1 (nuclear casein kinase and cyclin dependent kinase substrate 1)
- PNRC1 (proline rich nuclear receptor coactivator 1)
- TPK1 (thiamin pyrophosphokinase 1)
- ANKRD11 (ankyrin repeat domain 11)
- SSBP2 (single stranded DNA binding protein 2)
- RHEB (Ras homolog, mTORC1 binding)
- RPL8 (ribosomal protein L8)
- RFX7 (regulatory factor X7)
- CERT1 (ceramide transporter 1)
- CBFB (core-binding factor subunit beta)
- P4HA2 (prolyl 4-hydroxylase subunit alpha 2)
- TOMM20 (translocase of outer mitochondrial membrane 20)
- NASP (nuclear autoantigenic sperm protein)
- HNRNPK (heterogeneous nuclear ribonucleoprotein K)
- PPP2R2A (protein phosphatase 2 regulatory subunit Balpha)
- GFPT1 (glutamine--fructose-6-phosphate transaminase 1)
- HSPB1 (heat shock protein family B (small) member 1)
- IER3 (immediate early response 3)
- USP24 (ubiquitin specific peptidase 24)
- ST13 (ST13 Hsp70 interacting protein)
- ERC2 (ELKS/RAB6-interacting/CAST family member 2)
- TULP4 (TUB like protein 4)
- KDM5B (lysine demethylase 5B)
- USP3 (ubiquitin specific peptidase 3)
